BRD-K52551495
Homo sapiens, Harmonizome dataset LINCS L1000 CMAP Chemical Perturbation Consensus Signatures

Set type: small molecule perturbation
Association: gene-small molecule associations by differential expression of gene following small molecule perturbation
Measurement: gene expression by L1000 assay

Increased expression (248):
POPDC3, CD19, TCL1A, CLEC2D, SYPL1, SNHG32, FCMR, LBR, CLIC4, PLAU, RRAS2, TSPAN8, NAP1L1, USP22, MYRF, ATP1B1, CPOX, MUC5B, MYH8, WDR91, CEP15, LPGAT1, TDP1, ZCCHC24, CMAS,
SCML2, SMCHD1, BLMH, PLAGL1, PCYOX1L, LAMB1, CAMK2N1, MYH3, KLHL41, ATM, DAP3, SCN3B, RALB, SMNDC1, ITGAX, FHOD3, TXNRD1, FMO1, PSMG1, FCGR2B, ANKRD10, RAB3A, SAV1, ACTN2, IGFBP4,
NTAQ1, MROH7, DARS2, HEATR6, MPC2, H3-3B, MRPL36, NHS, HLA-F-AS1, PCNP, CLGN, EIF3F, KIF5C, SEMA3C, TRPV2, ARPC5, CRLF3, FCGR2A, TSPAN14, SACS, HLA-DRB1, CPNE3, PTDSS1, CDKN1B, PTPN22,
SH2B3, GAS7, PREP, MMP19, ALDH1A3, SERPINE1, PLA2G2A, THBS2, STARD13, HLA-DMA, STMN1, MID1IP1, ACSL4, OPN3, CAV3, IMPDH2, GJB1, TUBA1A, AKAP11, GRP, FGGY, IGFBP5, GBE1, ACSM3, PRRG3,
HCK, HLA-DPA1, CBFA2T2, CAPN3, CLDN14, SLC35B1, SMS, PKLR, TMEM97, SPG21, ADO, NR0B1, ESD, IPO7, SSH1, SEPTIN11, PAX9, CSNK2B, BEX1, CLEC11A, NFYC, RARA, SHMT2, KIF21B, THG1L,
BCAS3, TCAF1, PIGN, TMX4, R3HDM2, CXCL12, TOB1, NT5DC3, CLEC2B, FGB, TTN, PLPP2, RCBTB1, PRPH2, FGL1, SLC13A4, HLA-DRA, PDE8A, CHSY1, MAP2K3, EIF3E, ZNF451, SERPINA5, SLA, CREM,
PFKFB4, NXPE3, SLC9A7, BAZ2B, MS4A1, PADI3, C1orf105, TRPC1, CCR7, SERPINA6, RXRG, RPS11, BNC2, LILRB2, SERINC5, NLRP1, NUCKS1, PXN, ZFAND3, EEF1A1, TUBA1B, BICDL1, NME8, ABCA11P, KANK2,
PRB4, LRRC40, TUBB6, TNNI2, RAB3GAP1, PRND, WNT2, FES, MYOT, NOX1, PDE4DIP, ADORA2B, GHR, DMBT1, HOXD10, FUT3, MAP3K9, SMC4, MYL11, STX7, TRIP10, KPLCE, CMTM6, LSP1, MPZ,
CPN1, VTI1B, C11orf21, EIF4A2, PGCKA1, NUP93, MAGEA12, SLC35D2, CDKAL1, TPM3, IFFO1, MMD, SPOP, INHBE, ISLR, APPBP2, HP, RASAL1, CRYZ, SP140, MGAT2, SRD5A1, C5AR1, RAD54B, FMNL1,
MXRA8, PRKAR1A, CTSD, PRSS12, DZIP1, EIF3H, SYNE3, MME, NR2F2, B4GALT5, CUL4B, PGM1, NUDT3, APOBEC2, BEST1, SEMA3A, PHGDH, SNX24, FUT6, GAA, RECK, GFRA1, MYF6

Decreased expression (254):
RASIP1, PIH1D1, DDO, PMM2, CEP70, ACTR5, FAM90A1, ZNF385D, TRAT1, MAST4, OCEL1, CD3D, IRX5, KIAA1614, STXBP2, HOXA5, KDR, CDH12, ADNP2, PARP2, PRMT8, CFAP46, SAP30L, SPINK2, MYCT1,
CHI3L1, ESRP2, TESPA1, TCTN1, ZNF500, PXDC1, COG2, SAC3D1, DDX1, VAMP8, UBAC1, MZF1, SOSTDC1, YAP1, SLC28A2, APOBEC1, GRHPR, AQR, ZNF232, HTRA1, FAIM, USP19, PPL, BMP6, PTPRM,
KCNIP1, TBX4, MMRN2, GAREM1, FSTL4, EDIL3, GYPE, TTPA, GRIK1, BMP2, RPA4, HCCS, VAMP5, PRG2, ALAS1, EMCN, TRADD, TEK, ALPK3, TUBB4B, NKX2-1, NFKBIA, RPS6KA2, MAN1B1, GORASP2,
ZSCAN5A, PPP3R1, SLCO2A1, CNR1, PERP, RUNX2, PIGQ, ADCY8, ZNF345, CTNND2, ZNF544, AQP4, FAM110B, PAX6, DCAF1, NPEPL1, CCDC57, ZNF271P, IL33R, PDE8B, SLC1A2, FLAD1, CXCL10, RGSL1, CXCL9,
DSG2, RHCE, MTMR12, SMYD3, RPL32, MARCHF6, ITGA8, QPCTL, SCARA3, ABHD14A, KRT16, NAB2, AZGP1P1, GBA3, E4F1, MAGEA11, MREG, ZNF34, SKIC2, FOXE1, SEMA6D, ANXA1, OTOR, CNGA3, P2RY1,
FMO3, NDUFB8, REEP5, PTOV1, LTBR, LRP2, SNPH, CRYBA1, ZNF362, XK, VPS50, AZU1, MRM3, NOP10, WSCD1, NINJ2, HYAL2, TM4SF1, RHAG, RHOBTB1, NUP88, CSNK1E, DAD1, GLYR1, ICAM2,
ICAM4, TSPAN12, SEMA3E, MYL1, MT4, GCDH, HOPX, RAB32, ANO2, TP53AIP1, NPAS3, CPLANE1, ICAM1, KCNIP2, NOS2, ANGPT1, ZNF408, APOBEC3B, P4HTM, KRT17, KLF8, LINC02249, METTL22, PRKAR1B, FLT4,
CES3, ZNF696, PPP2R2D, NIN, HOXA3, CXXC1, CEP295, CFAP74, LCK, GNPDA1, DNAH6, DNAH9, FCGR1A, CFAP43, RTF1, CCDC15, MAP3K7CL, S1PR2, EMP2, ADGRF5, PLXNA2, PIERCE1, KCNJ14, GMEB2, CHST10,
SEMA3F, MGAT4C, DNTTIP2, CENPBD2P, FAM110D, SLC35A3, SIRT7, NOP2, MAP4K4, SETMAR, HAT1, SPATA6, PURG, LINC01587, LZTFL1, THAP3, TPD52L2, FAM32A, S100A5, ARID4B, PCDH1, UGGT1, GLP2R, CHPF2, COL9A1,
CFL1, NT5M, SMPDL3B, NUP155, DIXDC1, RGS6, ASTN1, AHCTF1, TOX, ARHGDIB, HLA-A, PLVAP, SLC38A10, ZNF573, PSME2, EPS8L1, PLEKHM2, CCDC88C, ATG4B, GYPA, ERBB4, DYNC2I1, MTG1, HOXA7, IRX4,
SLC6A12, MXD4, SYNCRIP, LRRC8B
